Set: Notchless Ko Notchless-Apc 24H GSE144233 1
Species: Mus musculus
Database: Enrichr library RNAseq Automatic GEO Signatures Mouse
Study: GSE144233
Set type: genes differentially expressed between conditions of a GEO RNA-seq study

Up-regulated or higher (250):
Ctsd, Ambp, Syt12, Jun, Phykpl, Bcam, Vps36, Trpm2, Asb11, Tmem43, Anxa2, Rap2a, Chgb, Ccp110, Gdf15, Tubb6, Acot9, Tmprss15, Cdk11b, Cln8, Ubtd1, Osgin1, Fndc10, Abhd5, Tchh,
Sulf2, Gm7765, Coq10b, Ddias, Amotl2, Ptk2b, Slc19a2, Card19, Abcc5, Trim15, Zfp385a, Siva1, Fbxo6, Lrrfip1, Trib1, Sdcbp2, Nrgn, Gm15280, Tac1, Arl14, Rhof, Ptp4a3, Xk, Lama5, Cdc42se1,
Prnp, Notch3, Pard6b, Tle3, Commd3, Clic1, Mgmt, Aga, Ms4a10, Tnfrsf10b, Ces2b, Exoc4, Ddit4l, Abcb1b, Adgrg4, Plek2, Tyw1, Chga, Oas1f, Kazn, Afp, Eda2r, Sh2d6, Agrn, Rai14,
Itgav, Avpi1, Dennd2c, Cd55, Slc39a4, Sesn2, Pdlim2, Zmat3, Pcx, Rps27l, Sbds, Vopp1, Dyrk3, Gnai2, Cybrd1, Fkbp9, Inka2, Rap2b, Bscl2, Ifrd1, Rnf169, Apaf1, Stat3, Ier5, Sec14l5,
Tm4sf4, Orai2, Ccng1, Phf10, Ephx1, Slc25a48, Pparg, Gch1, Psrc1, Slc35d2, Eeig2, Atf4, Gss, Ttc22, Entrep1, Smim15, Itpripl1, Chmp2b, Krt15, F3, Abhd4, Il34, Phlda3, Myo1e, Tnfrsf18,
Cox6b2, Tmem184b, Sat1, Polk, Fam3d, Tph1, 2200002D01Rik, Rgcc, Homer3, Apobec1, Btg2, Gask1b, Pam16l, Plscr1, Mapre3, Prr13, Atp2b1, Adgrl3, Ddr1, Sgsm2, Tmem54, Csnk1g1, Efhd2, Dcxr, Fam3b,
Cdkn1a, Stom, Tmem150a, Ei24, S100a10, Relb, Gip, B4galt6, Aldh2, B4galt1, Wwc1, Wsb2, Blnk, Rnf19a, Rasl11a, Blcap, Tmem238l, Sik1, Fas, Pierce1, Cystm1, Tob1, Fbxw9, Gprc5a, Fhl2,
Map7d1, Gsto1, Nostrin, Zfp365, Kank3, Cd81, Rbck1, Plekhg2, Ophn1, Plxna1, Sco2, Cpe, Rab31, Pdgfc, Cpt1c, Plk2, Lamb3, Dusp6, Aen, Efna3, Mdm2, Tulp4, Azin1, Dzip1, Gtf3c1,
Ptprj, Zfp750, Glis3, Slc18a1, Wnt4, Klhdc7a, Rhod, Trim11, F11r, Epha2, Rev1, Rnf181, 9130230L23Rik, Tnfrsf12a, Tnfrsf21, Susd6, Slc19a3, Fam216a, Atf3, Ppp1r14d, Gpx3, Ca2, Lgals3, Wdr35, Perp,
Ets2, Axl, Atp6v1b2, Crip2, Rchy1, Ccdc120, Gimd1, Tmbim1, Lif, Sp5, Ifnar2, Rcan1, Rab3c, Sst, Itprid2, Smpdl3b, Gtse1, Ldlrap1, Rpp21, Cxcl16, Lhfpl2, Bax, Bbc3, Cdc42se2, Sptssb

Down-regulated or lower (250):
2700099C18Rik, Acaca, Acacb, Acss2, Acvr1c, Adnp2, Alms1, Amot, Anapc5, Ap4m1, Aqp4, Arhgap8, Arhgef39, Asf1b, Aspm, Atad2, Atad5, Atp11c, Atp13a3, Rad54l, Aurkb, Bard1, BC064078, Birc5, Brca1,
Brd8, Capn13, Card11, Cbx2, Cbx5, Cchcr1, Ccl28, Ccna2, Ccnb2, Cdc25c, Cdc6, Cdca3, Cdca5, Cdca7l, Cdk2, Cdk2ap2, Cdkn2c, Cenpa, Cenpf, Cenph, Cep164, Chaf1a, Chic1, Chtf18, Ckap2l,
Cln6, Clspn, Coq8a, Cracdl, Cramp1, Crocc, Csrp2, Cuta, Dennd11, Depdc1b, Depdc5, Deptor, Cit, Diaph3, Dlgap5, Dnah8, Dock11, Dsn1, Dtl, E2f2, E2f8, Ephb4, Erfe, Esco2, Esrp1,
Fads1, Fads2, Fancm, Far2, Fbxo48, Fbxo5, Fcamr, Fdps, Fen1, Fgfbp1, Foxm1, Fsd1l, Gbgt1, Gins1, Gins2, Glcci1, Gm27149, Gm9515, Gmnn, Gvin-ps5, Gvin2, Gvin5, H2az1, Haus4, Haus8,
Hemgn, Hjurp, Hmgb2, Hmgb3, Hsd11b2, Idh2, Igf1r, Impa2, Incenp, Iqgap3, Ivns1abp, Kank1, Kdsr, Kif11, Kif14, Kif15, Kif20a, Kif20b, Kif22, Kif4, Knl1, Knstrn, Kntc1, L1cam, Lgals2,
Lig1, Lipg, Lrch1, Lsm4, Mad2l1, Mastl, Mbd4, Mcm6, Mcm7, Melk, Mis18bp1, Mki67, Mlh1, Mlxip, Mmab, Mms22l, Mroh2a, Mrpl41, Msh2, Mvd, Mxd3, Myb, Mycl, Mycn, N4bp2,
Ncapd2, Ncapd3, Ncapg, Neil3, Nek2, Nle1, Nr5a2, Nsl1, Nusap1, Osgep, Paip2b, Palb2, Paqr4, Pck2, Pclaf, Pcnt, Pdcd4, Phka2, Phldb1, Pkn3, Plagl2, Plp2, Poc1a, Pola2, Pold1,
Pold3, Pole, Rbp7, Pradc1, Prc1, Prelid2, Proser3, Pttg1, Pwwp3a, Pygb, Racgap1, Rad21, Rad51ap1, Rad54b, Rbl1, Rfc2, Rgs12, Rpa3, Rpl22l1, Sapcd2, Scml4, Sema5a, Sgo2a, Shank2, Shcbp1,
Sin3a, Ska3, Slc1a1, Slc44a1, Slfn9, Smc6, Smoc2, Smtn, Acat2, Sort1, Spc24, Steap2, Steap3, Stil, Stmn1, Stt3b, Syde2, Syk, Tcf19, Tedc1, Tfrc, Tia1, Ticrr, Tk1, Tmem245,
Tmem63a, Tmem97, Tmtc4, Toe1, Ttc3, Tubgcp3, Txndc16, Uaca, Ubqln2, Uhrf1, Usp49, Vsig10, Wdr76, Wipi1, Wnk2, Xndc1, Xrcc3, Zbtb8a, Zdhhc2, Zfp101, Zfp280b, Zfp367, Zfp395, Zfp473, Zfp866
